# Ligustrazine_HS-578T

Organism: Homo sapiens
Source: Harmonizome dataset Tahoe Therapeutics Tahoe 100M Perturbation Atlas
Set type: drug perturbation
Association: gene-drug perturbation associations by differential expression of gene following drug perturbation
Measurement: gene expression by RNA-seq

Ligustrazine perturbation in HS-578T cell line (Tahoe Therapeutics)

Increased expression (100):
- COL6A3 (collagen type VI alpha 3 chain)
- HSP90AB1 (heat shock protein 90 alpha family class B member 1)
- GBE1 (1,4-alpha-glucan branching enzyme 1)
- FN1 (fibronectin 1)
- MYH9 (myosin heavy chain 9)
- CD44 (CD44 molecule (IN blood group))
- HSP90B1 (heat shock protein 90 beta family member 1)
- FNDC3B (fibronectin type III domain containing 3B)
- TIMP3 (TIMP metallopeptidase inhibitor 3)
- PRELID2 (PRELI domain containing 2)
- KCNMA1 (potassium calcium-activated channel subfamily M alpha 1)
- ENO1 (enolase 1)
- ERRFI1 (ERBB receptor feedback inhibitor 1)
- HNRNPA2B1 (heterogeneous nuclear ribonucleoprotein A2/B1)
- PLOD2 (procollagen-lysine,2-oxoglutarate 5-dioxygenase 2)
- TM4SF1 (transmembrane 4 L six family member 1)
- TRIO (trio Rho guanine nucleotide exchange factor)
- AHNAK (AHNAK nucleoprotein)
- CXCL8 (C-X-C motif chemokine ligand 8)
- EXT1 (exostosin glycosyltransferase 1)
- CANX (calnexin)
- HSP90AA1 (heat shock protein 90 alpha family class A member 1)
- SPTBN1 (spectrin beta, non-erythrocytic 1)
- PPP1R15A (protein phosphatase 1 regulatory subunit 15A)
- UBR5 (ubiquitin protein ligase E3 component n-recognin 5)
- HIVEP2 (HIVEP zinc finger 2)
- STAT1 (signal transducer and activator of transcription 1)
- JARID2 (jumonji and AT-rich interaction domain containing 2)
- ADM (adrenomedullin)
- GOLGB1 (golgin B1)
- DST (dystonin)
- ELL2 (elongation factor for RNA polymerase II 2)
- PARP14 (poly(ADP-ribose) polymerase family member 14)
- ATXN1 (ataxin 1)
- TOP2A (DNA topoisomerase II alpha)
- LAMC1 (laminin subunit gamma 1)
- KLF7 (KLF transcription factor 7)
- PDIA3 (protein disulfide isomerase family A member 3)
- CALM2 (calmodulin 2)
- BBX (BBX high mobility group box domain containing)
- VCL (vinculin)
- LTBP1 (latent transforming growth factor beta binding protein 1)
- MACF1 (microtubule actin crosslinking factor 1)
- HNRNPU (heterogeneous nuclear ribonucleoprotein U)
- RBMS3 (RNA binding motif single stranded interacting protein 3)
- LHFPL2 (LHFPL tetraspan subfamily member 2)
- ITGB1 (integrin subunit beta 1)
- PPFIBP1 (PPFIB scaffold protein 1)
- ST3GAL1 (ST3 beta-galactoside alpha-2,3-sialyltransferase 1)
- SMAD3 (SMAD family member 3)
- ASPH (aspartate beta-hydroxylase)
- INHBA (inhibin subunit beta A)
- CADM1 (cell adhesion molecule 1)
- PSD3 (pleckstrin and Sec7 domain containing 3)
- ZSWIM6 (zinc finger SWIM-type containing 6)
- ITGA2 (integrin subunit alpha 2)
- EGFR (epidermal growth factor receptor)
- PDIA5 (protein disulfide isomerase family A member 5)
- DPYSL3 (dihydropyrimidinase like 3)
- ROBO1 (roundabout guidance receptor 1)
- TFPI (tissue factor pathway inhibitor)
- NAV2 (neuron navigator 2)
- ARRDC3 (arrestin domain containing 3)
- SMYD3 (SET and MYND domain containing 3)
- ITPR2 (inositol 1,4,5-trisphosphate receptor type 2)
- CAMTA1 (calmodulin binding transcription activator 1)
- AKAP12 (A-kinase anchoring protein 12)
- DSPP (dentin sialophosphoprotein)
- UBR4 (ubiquitin protein ligase E3 component n-recognin 4)
- SQSTM1 (sequestosome 1)
- MAP1B (microtubule associated protein 1B)
- YEATS2 (YEATS domain containing 2)
- KDM7A (lysine demethylase 7A)
- MICAL2 (microtubule associated monooxygenase, calponin and LIM domain containing 2)
- KMT2C (lysine methyltransferase 2C)
- GANAB (glucosidase II alpha subunit)
- SOD2 (superoxide dismutase 2)
- FBXO32 (F-box protein 32)
- MKI67 (marker of proliferation Ki-67)
- VCAN (versican)
- ANXA1 (annexin A1)
- PDE10A (phosphodiesterase 10A)
- IL6ST (interleukin 6 cytokine family signal transducer)
- TNIP1 (TNFAIP3 interacting protein 1)
- HDAC9 (histone deacetylase 9)
- IQGAP1 (IQ motif containing GTPase activating protein 1)
- CALR (calreticulin)
- SEPTIN9 (septin 9)
- SLC4A7 (solute carrier family 4 member 7)
- MTSS1 (MTSS I-BAR domain containing 1)
- APLP2 (amyloid beta precursor like protein 2)
- BNIP3L (BCL2 interacting protein 3 like)
- CDH13 (cadherin 13)
- NPM1 (nucleophosmin 1)
- ASAP1 (ArfGAP with SH3 domain, ankyrin repeat and PH domain 1)
- MYO1E (myosin IE)
- LPP (LIM domain containing preferred translocation partner in lipoma)
- ANO6 (anoctamin 6)
- FNIP1 (folliculin interacting protein 1)
- HYOU1 (hypoxia up-regulated 1)

Decreased expression (100):
- IGFBP3 (insulin like growth factor binding protein 3)
- COL1A1 (collagen type I alpha 1 chain)
- GAPDH (glyceraldehyde-3-phosphate dehydrogenase)
- VIM (vimentin)
- HSPA5 (heat shock protein family A (Hsp70) member 5)
- SPARC (secreted protein acidic and cysteine rich)
- TMSB10 (thymosin beta 10)
- MT1X (metallothionein 1X)
- MARCKS (myristoylated alanine rich protein kinase C substrate)
- ACTG1 (actin gamma 1)
- FTL (ferritin light chain)
- COL1A2 (collagen type I alpha 2 chain)
- FTH1 (ferritin heavy chain 1)
- TGFBI (transforming growth factor beta induced)
- PABPC1 (poly(A) binding protein cytoplasmic 1)
- RPL35A (ribosomal protein L35a)
- P4HB (prolyl 4-hydroxylase subunit beta)
- RPL28 (ribosomal protein L28)
- LOC112694756 (uncharaterized LOC112694756)
- ICAM1 (intercellular adhesion molecule 1)
- LGALS1 (galectin 1)
- TMEM158 (transmembrane protein 158)
- NDRG1 (N-myc downstream regulated 1)
- TMSB4X (thymosin beta 4 X-linked)
- CYB5R3 (cytochrome b5 reductase 3)
- IER3 (immediate early response 3)
- S100A6 (S100 calcium binding protein A6)
- ERO1A (endoplasmic reticulum oxidoreductase 1 alpha)
- RPL8 (ribosomal protein L8)
- HLA-B (major histocompatibility complex, class I, B)
- HMGA2 (high mobility group AT-hook 2)
- S100A10 (S100 calcium binding protein A10)
- SERPINE1 (serpin family E member 1)
- POTEF (POTE ankyrin domain family member F)
- USP3 (ubiquitin specific peptidase 3)
- GNAS (GNAS complex locus)
- S100A9 (S100 calcium binding protein A9)
- TRPS1 (transcriptional repressor GATA binding 1)
- GNB1 (G protein subunit beta 1)
- LOX (lysyl oxidase)
- CD99 (CD99 molecule (Xg blood group))
- CLMP (CXADR like cell adhesion molecule)
- NFIX (nuclear factor I X)
- MT2A (metallothionein 2A)
- NKAIN3 (sodium/potassium transporting ATPase interacting 3)
- P4HA2 (prolyl 4-hydroxylase subunit alpha 2)
- COL6A2 (collagen type VI alpha 2 chain)
- KPNB1 (karyopherin subunit beta 1)
- COL6A1 (collagen type VI alpha 1 chain)
- MRPS6 (mitochondrial ribosomal protein S6)
- RPLP1 (ribosomal protein lateral stalk subunit P1)
- BSG (basigin (Ok blood group))
- EHD2 (EH domain containing 2)
- PFN1 (profilin 1)
- KHDRBS1 (KH RNA binding domain containing, signal transduction associated 1)
- TGFB1 (transforming growth factor beta 1)
- PTP4A2 (protein tyrosine phosphatase 4A2)
- RPL30 (ribosomal protein L30)
- WASF2 (WASP family member 2)
- TIMP1 (TIMP metallopeptidase inhibitor 1)
- RACK1 (receptor for activated C kinase 1)
- PXDN (peroxidasin)
- CAPZB (capping actin protein of muscle Z-line subunit beta)
- SLC5A3 (solute carrier family 5 member 3)
- HLA-A (major histocompatibility complex, class I, A)
- TAPBP (TAP binding protein)
- PTMA (prothymosin alpha)
- SH3BGRL3 (SH3 domain binding glutamate rich protein like 3)
- RHEB (Ras homolog, mTORC1 binding)
- WSB1 (WD repeat and SOCS box containing 1)
- RPS20 (ribosomal protein S20)
- TPM1 (tropomyosin 1)
- RPLP0 (ribosomal protein lateral stalk subunit P0)
- SRPK2 (SRSF protein kinase 2)
- RPS6 (ribosomal protein S6)
- PKM (pyruvate kinase M1/2)
- QKI (QKI, KH domain containing RNA binding)
- ARPC2 (actin related protein 2/3 complex subunit 2)
- CST3 (cystatin C)
- PRRC1 (proline rich coiled-coil 1)
- EDIL3 (EGF like and discoidin domains 3)
- DCBLD2 (discoidin, CUB and LCCL domain containing 2)
- WDR45B (WD repeat domain 45B)
- LY6E (lymphocyte antigen 6 family member E)
- ATP5F1B (ATP synthase F1 subunit beta)
- LIMS1 (LIM zinc finger domain containing 1)
- EIF4A1 (eukaryotic translation initiation factor 4A1)
- NAMPT (nicotinamide phosphoribosyltransferase)
- CHCHD2 (coiled-coil-helix-coiled-coil-helix domain containing 2)
- SEMA5A (semaphorin 5A)
- FAM162A (family with sequence similarity 162 member A)
- NAP1L4 (nucleosome assembly protein 1 like 4)
- RICTOR (RPTOR independent companion of MTOR complex 2)
- SMIM44 (small integral membrane protein 44)
- PHLDA1 (pleckstrin homology like domain family A member 1)
- HILPDA (hypoxia inducible lipid droplet associated)
- ARL4C (ARF like GTPase 4C)
- DDX17 (DEAD-box helicase 17)
- ITGA5 (integrin subunit alpha 5)
- PPDPF (pancreatic progenitor cell differentiation and proliferation factor)
